Gene list: venetoclax_NCI-H23
Species: Homo sapiens
Database: Harmonizome dataset Tahoe Therapeutics Tahoe 100M Perturbation Atlas
Description: venetoclax perturbation in NCI-H23 cell line (Tahoe Therapeutics)
Set type: drug perturbation
Association: gene-drug perturbation associations by differential expression of gene following drug perturbation
Measurement: gene expression by RNA-seq

Increased expression (100):
HSP90AB1, TXNRD1, TFPI2, NPM1, HNRNPA2B1, ATP1B3, SYNE2, STAT1, ZSWIM6, CALM2, PPP6R3, NFAT5, LRPPRC, HERC4, PABPC1, HIVEP2, PRKDC, NIPBL, YAP1, SNAP25, KPNA4, XPO1, PDE4D, HSP90AA1, DNAJA1,
ZFAND3, EIF2AK2, HSPA8, RNF145, GRAMD1B, TOP2A, PARP14, CSDE1, IPO7, ELL2, CRIM1, PHF3, ETNK1, SFPQ, NFE2L2, PLCB4, TEAD1, HSPD1, DSCAM, HNRNPU, EEF1A1, WNK1, PTGES3, PUM1, BMP5,
REL, OGA, YWHAE, VCL, PPM1L, TRIO, STAG2, CLTC, CHD1, BIRC2, USP9X, NAP1L1, NCAPG2, SNRNP200, EIF4G2, ERBIN, SMCHD1, EXOC6B, XRCC5, YWHAZ, PHIP, MED13L, TPX2, PNPT1, GNAI3,
AFG2A, TMPO, CUL3, MSH6, EIF4G3, RAD21, MARCHF4, HNRNPA1, BIRC3, WWOX, DST, NCKAP1, ENO1, NUP153, SPIDR, FXR1, CKAP5, CPNE1, PUM2, INTS6, STK4, UTRN, PPP3R1, ATAD2, ZC3HAV1

Decreased expression (100):
- AKAP12 (A-kinase anchoring protein 12)
- GAPDH (glyceraldehyde-3-phosphate dehydrogenase)
- ITPR2 (inositol 1,4,5-trisphosphate receptor type 2)
- EGR1 (early growth response 1)
- SCD (stearoyl-CoA desaturase)
- TANC2 (tetratricopeptide repeat, ankyrin repeat and coiled-coil containing 2)
- ERO1A (endoplasmic reticulum oxidoreductase 1 alpha)
- MTHFD1L (methylenetetrahydrofolate dehydrogenase (NADP+ dependent) 1 like)
- PTMA (prothymosin alpha)
- TMSB10 (thymosin beta 10)
- AFF3 (ALF transcription elongation factor 3)
- MCL1 (MCL1 apoptosis regulator, BCL2 family member)
- HSPA5 (heat shock protein family A (Hsp70) member 5)
- HLA-B (major histocompatibility complex, class I, B)
- RPL35A (ribosomal protein L35a)
- KCNMA1 (potassium calcium-activated channel subfamily M alpha 1)
- RPL37A (ribosomal protein L37a)
- HMGA2 (high mobility group AT-hook 2)
- VIM (vimentin)
- EGFR (epidermal growth factor receptor)
- HSP90B1 (heat shock protein 90 beta family member 1)
- THSD4 (thrombospondin type 1 domain containing 4)
- P4HB (prolyl 4-hydroxylase subunit beta)
- SLC2A3 (solute carrier family 2 member 3)
- RPS3 (ribosomal protein S3)
- SHANK2 (SH3 and multiple ankyrin repeat domains 2)
- ACTG1 (actin gamma 1)
- PHLDB2 (pleckstrin homology like domain family B member 2)
- RYR3 (ryanodine receptor 3)
- POTEF (POTE ankyrin domain family member F)
- IGF2 (insulin like growth factor 2)
- TPM2 (tropomyosin 2)
- MARCKS (myristoylated alanine rich protein kinase C substrate)
- SLC4A7 (solute carrier family 4 member 7)
- RAB7A (RAB7A, member RAS oncogene family)
- GBE1 (1,4-alpha-glucan branching enzyme 1)
- EPAS1 (endothelial PAS domain protein 1)
- COPA (coat protein complex I subunit alpha)
- ACTN1 (actinin alpha 1)
- MT2A (metallothionein 2A)
- ATXN1 (ataxin 1)
- RPS19 (ribosomal protein S19)
- RPL37 (ribosomal protein L37)
- RPS21 (ribosomal protein S21)
- SOS2 (SOS Ras/Rho guanine nucleotide exchange factor 2)
- RPL36 (ribosomal protein L36)
- FTH1 (ferritin heavy chain 1)
- CDCP1 (CUB domain containing protein 1)
- MAP4 (microtubule associated protein 4)
- STC1 (stanniocalcin 1)
- ANKRD12 (ankyrin repeat domain 12)
- PITPNC1 (phosphatidylinositol transfer protein cytoplasmic 1)
- CACNA1A (calcium voltage-gated channel subunit alpha1 A)
- PKM (pyruvate kinase M1/2)
- PFN1 (profilin 1)
- RPS12 (ribosomal protein S12)
- ARPC2 (actin related protein 2/3 complex subunit 2)
- RPS27A (ribosomal protein S27a)
- TM4SF1 (transmembrane 4 L six family member 1)
- OSMR (oncostatin M receptor)
- PYGL (glycogen phosphorylase L)
- WSB1 (WD repeat and SOCS box containing 1)
- RPL26 (ribosomal protein L26)
- RPL31 (ribosomal protein L31)
- ASH1L (ASH1 like histone lysine methyltransferase)
- AGAP1 (ArfGAP with GTPase domain, ankyrin repeat and PH domain 1)
- LOXL2 (lysyl oxidase like 2)
- ICAM1 (intercellular adhesion molecule 1)
- RPS8 (ribosomal protein S8)
- FMNL2 (formin like 2)
- TFPI (tissue factor pathway inhibitor)
- KPNB1 (karyopherin subunit beta 1)
- PHLDA1 (pleckstrin homology like domain family A member 1)
- SNX9 (sorting nexin 9)
- CUX1 (cut like homeobox 1)
- NDRG1 (N-myc downstream regulated 1)
- RPLP2 (ribosomal protein lateral stalk subunit P2)
- RSF1 (remodeling and spacing factor 1)
- SHC1 (SHC adaptor protein 1)
- NTSR1 (neurotensin receptor 1)
- RPL11 (ribosomal protein L11)
- WASF2 (WASP family member 2)
- RPS29 (ribosomal protein S29)
- S100A11 (S100 calcium binding protein A11)
- TPM4 (tropomyosin 4)
- DDX17 (DEAD-box helicase 17)
- RPLP1 (ribosomal protein lateral stalk subunit P1)
- DOCK5 (dedicator of cytokinesis 5)
- HM13 (histocompatibility minor 13)
- FLNA (filamin A)
- RPS10 (ribosomal protein S10)
- KDM2A (lysine demethylase 2A)
- HLA-A (major histocompatibility complex, class I, A)
- ITSN1 (intersectin 1)
- SHB (SH2 domain containing adaptor protein B)
- PDIA3 (protein disulfide isomerase family A member 3)
- EIF5B (eukaryotic translation initiation factor 5B)
- RPL19 (ribosomal protein L19)
- FMN1 (formin 1)
- RPL9 (ribosomal protein L9)
